Organism: Homo sapiens
Source: Harmonizome dataset CMAP Signatures of Differentially Expressed Genes for Small Molecules
Set type: small molecule perturbation
Association: gene-small molecule associations by differential expression of gene following small molecule perturbation
Measurement: gene expression by microarray

Increased expression (100):
H2BC11, NFKBIA, ZNF430, BTN2A1, LINS1, NR4A2, CLEC4A, EED, THAP3, MTF1, RSRC2, LDLR, TIPARP, KLHL24, SERPINB13, ZBTB11, NFKBIE, CLTA, C1orf105, TNFAIP6, MLLT10, SKIL, ZNF639, TRIM38, BTBD7,
HNRNPD, TNFRSF9, ZNF143, GPATCH2, BTBD18, CDKN2AIP, TAF13, ING2, FCAR, CSRP2, TTLL5, GABPB1, NUP58, LONRF3, THBS1, BIRC3, RELB, TXNIP, MUL1, N4BP2L2, NLRP1, ZC3H12A, AREG, TOB2, USB1,
CDS1, TEX14, ZBTB40, FOSB, ARHGAP26, HBP1, ZNF335, C21orf91, USP53, CNOT4, ANGPTL2, FOS, IP6K2, FASTKD2, PPP1R15A, VCPIP1, YOD1, EWSR1, IL11, CREM, CRK, SERPINI1, ARK2N, BTG2, FLCN,
PTX3, IL6ST, OVGP1, CHN1, SDHB, TNFAIP3, UBAP1, APOE, NFKB2, AMD1, CDH6, NFKBIB, NR4A3, TWF1, ATF7IP, GEM, REL, PHF1, CEMIP2, HBEGF, SMC4, SPRY4, KRT10, NFYA, NR4A1

Decreased expression (100):
- ADAT1 (adenosine deaminase tRNA specific 1)
- ADM (adrenomedullin)
- BHLHE40 (basic helix-loop-helix family member e40)
- C11orf21 (chromosome 11 open reading frame 21)
- C9orf78 (chromosome 9 open reading frame 78)
- CBY1 (chibby 1, beta catenin antagonist)
- CCNA1 (cyclin A1)
- CCNE2 (cyclin E2)
- CD9 (CD9 molecule)
- CEBPA (CCAAT enhancer binding protein alpha)
- CEBPE (CCAAT enhancer binding protein epsilon)
- CSK (C-terminal Src kinase)
- CX3CR1 (C-X3-C motif chemokine receptor 1)
- DDIT4 (DNA damage inducible transcript 4)
- DET1 (DET1 partner of COP1 E3 ubiquitin ligase)
- DHRS7B (dehydrogenase/reductase 7B)
- DNAAF2 (dynein axonemal assembly factor 2)
- DNAJC17 (DnaJ heat shock protein family (Hsp40) member C17)
- FANCF (FA complementation group F)
- FES (FES proto-oncogene, tyrosine kinase)
- FPGT (fucose-1-phosphate guanylyltransferase)
- GEMIN4 (gem nuclear organelle associated protein 4)
- GEMIN6 (gem nuclear organelle associated protein 6)
- GJA1 (gap junction protein alpha 1)
- GPALPP1 (GPALPP motifs containing 1)
- HILPDA (hypoxia inducible lipid droplet associated)
- INAVA (innate immunity activator)
- INHBE (inhibin subunit beta E)
- JRKL (JRK like)
- KBTBD11 (kelch repeat and BTB domain containing 11)
- KCTD12 (potassium channel tetramerization domain containing 12)
- KRCC1 (lysine rich coiled-coil 1)
- LRRC8D (leucine rich repeat containing 8 VRAC subunit D)
- LY96 (lymphocyte antigen 96)
- MACIR (macrophage immunometabolism regulator)
- MAT2A (methionine adenosyltransferase 2A)
- MCM3AP-AS1 (MCM3AP antisense RNA 1)
- MCRS1 (microspherule protein 1)
- METTL1 (methyltransferase 1, tRNA methylguanosine)
- MKKS (MKKS centrosomal shuttling protein)
- MSRB1 (methionine sulfoxide reductase B1)
- MTHFS (methenyltetrahydrofolate synthetase)
- MUTYH (mutY DNA glycosylase)
- MYC (MYC proto-oncogene, bHLH transcription factor)
- NAGK (N-acetylglucosamine kinase)
- NEDD4 (NEDD4 E3 ubiquitin protein ligase)
- NFE2 (nuclear factor, erythroid 2)
- NUDT13 (nudix hydrolase 13)
- NUDT6 (nudix hydrolase 6)
- OXSM (3-oxoacyl-ACP synthase, mitochondrial)
- PAAF1 (proteasomal ATPase associated factor 1)
- PAGR1 (PAXIP1 associated glutamate rich protein 1)
- PALB2 (partner and localizer of BRCA2)
- PEX12 (peroxisomal biogenesis factor 12)
- PIK3C2B (phosphatidylinositol-4-phosphate 3-kinase catalytic subunit type 2 beta)
- PJA1 (praja ring finger ubiquitin ligase 1)
- POGK (pogo transposable element derived with KRAB domain)
- POLI (DNA polymerase iota)
- POLR1E (RNA polymerase I subunit E)
- PRDM13 (PR/SET domain 13)
- PRIM1 (DNA primase subunit 1)
- PRMT7 (protein arginine methyltransferase 7)
- PRR3 (proline rich 3)
- PSMG1 (proteasome assembly chaperone 1)
- RDH14 (retinol dehydrogenase 14)
- RGS13 (regulator of G protein signaling 13)
- RPP40 (ribonuclease P/MRP subunit p40)
- RSAD1 (radical S-adenosyl methionine domain containing 1)
- SAC3D1 (SAC3 domain containing 1)
- SACS (sacsin molecular chaperone)
- SAMD9 (sterile alpha motif domain containing 9)
- SEC22A (SEC22 homolog A, vesicle trafficking protein)
- SLC7A7 (solute carrier family 7 member 7)
- SOBP (sine oculis binding protein homolog)
- SPDL1 (spindle apparatus coiled-coil protein 1)
- STARD7 (StAR related lipid transfer domain containing 7)
- SYNE3 (spectrin repeat containing nuclear envelope family member 3)
- TBC1D31 (TBC1 domain family member 31)
- TFB1M (transcription factor B1, mitochondrial)
- TGM5 (transglutaminase 5)
- TMA16 (translation machinery associated 16 homolog)
- TMEM177 (transmembrane protein 177)
- TRIB3 (tribbles pseudokinase 3)
- TRMT1L (tRNA methyltransferase 1L)
- TSEN2 (tRNA splicing endonuclease subunit 2)
- TUBGCP5 (tubulin gamma complex component 5)
- UBL4A (ubiquitin like 4A)
- URB2 (URB2 ribosome biogenesis homolog)
- WDR3 (WD repeat domain 3)
- WDR5B (WD repeat domain 5B)
- WT1 (WT1 transcription factor)
- WT1-AS (WT1 antisense RNA)
- ZBED8 (zinc finger BED-type containing 8)
- ZNF23 (zinc finger protein 23)
- ZNF248 (zinc finger protein 248)
- ZNF302 (zinc finger protein 302)
- ZNF33B (zinc finger protein 33B)
- ZNF529 (zinc finger protein 529)
- ZNF7 (zinc finger protein 7)
- ZW10 (zw10 kinetochore protein)

Gene set: proscillaridin-2920
